Organism: Homo sapiens
Source: Enrichr library L1000 Kinase and GPCR Perturbations
Set type: genes differentially expressed after knockdown, knockout, mutation or overexpression of the named gene
Resource: https://clue.io/

Up-regulated or higher (300):
ADA2, ADAMTS5, ADCY1, ADH1A, ADPRH, ADRA1A, AGFG1, AIRE, AMBN, AMHR2, AMMECR1, ASCL3, ATP2B3, ATP5F1D, AVPR2, B4GALT7, BAP1, BMAL1, BOP1, BTN1A1, BTN2A2, BTN3A1, C22orf31, CAMK4, CASP9,
CBL, CCT8L2, CD22, CD3G, CD68, CFAP43, CHD4, CHML, CLEC3B, CMKLR1, CNOT9, COA7, COL19A1, COL1A1, CPT2, CPVL, CREB5, CRHR2, CRYAA, CRYBG2, CYP1A1, CYTH3, DCAF7, DDX31, DGKI,
DHCR7, DHDDS, DHX34, DKFZP547G183, DTWD1, DUX4L8, E2F2, EDEM2, EFHC2, EGR2, EIF2B4, ELAC1, ELL2, ENOPH1, ENTPD6, ENTREP2, ENY2, EPB41L4A, EPB42, EPM2A, ERBB4, ERICH1, EXOC2, FBXO22, FEZF2,
FGF16, FKBP14, FLJ11710, FLJ20712, FOXD2, FOXI1, FZD3, GABRQ, GABRR2, GADD45G, GAN, GATD3, GBE1, GCC1, GJA9, GLP2R, GP2, GPATCH8, GPR75, GPR85, GPRASP3, GRB10, GRIA3, H3C1, HBS1L,
HCRTR1, HLCS, HMGXB3, HOOK1, HOXA2, HSPA12A, HSPA6, IBSP, ICOSLG, IFNB1, IGSF9B, IKZF1, IL23A, IL3, INTS3, ISG20L2, ITGA4, ITGB4, ITGB8, ITPKC, KCNB2, KCNH1, KCNJ13, KCNJ4, KCNMA1,
KCNMB4, KDM4D, KDM6B, KIAA0753, KIR2DL1, KPLCE, LAGE3, LAMB3, LIAS, LINC00328, LINS1, LMO4, LMOD1, LRRC8D, LSAMP, LSM4, MAGEA8, MAGEC1, MAGEC2, MAMLD1, MAP2K3, MAP2K5, MAP3K13, MAP9, MAPKAPK5-AS1,
ME2, METTL25B, MFAP3L, MGAT4B, MIP, MRPS7, MSL3, MTCL1, MTERF3, MTMR7, MTUS2, NAALAD2, NAT2, NDST3, NPC1, NR3C1, NSL1, NUCLEOLIN, NUP133, NYX, ONECUT2, OR10J1, ORC3, OTUD4, PAX4,
PCBD1, PCID2, PDE1C, PDE7B, PDHA2, PEX16, PGGT1B, PHF20, PI4K2A, PIGF, PIK3C3, PIK3R4, PKD2L2, PKNOX1, PNO1, POLI, POLR2D, POLR2I, POM121L2, POU3F4, PPARD, PPBPP2, PPP2R1A, PRDX2, PRKD1,
PRODH, PROP1, PROSER1, PROZ, PSORS1C1, PWAR5, PYCR3, QPCTL, RAB28, RAD51, RBFA, RBM25, RBMX2, RINT1, RIPOR2, RNF138, RNF14, RPGRIP1, RPL28, RPL7, RPLP2, RPP25, RPS27, RPS3A, RPS6KA6,
RRP12, RRP8, RSRC2, SAT1, SCAND2P, SCLY, SCUBE3, SEC63, SERPINA3, SERPINC1, SERPINE1, SHC1, SIGLEC7, SLC19A4P, SLC25A3, SLC25A37, SLC25A4, SLC2A4, SLC37A1, SLC66A2, SLN, SMG7-AS1, SMG8, SMIM14, SNAPC3,
SND1, SOX11, SOX14, SPATA6L, ST8SIA1, STARD8, STK24, STXBP6, SURF1, SYDE1, TACR3, TAPT1, TEX11, TF, TFB2M, TIGD6, TLR4, TLR8, TM9SF2, TMEM222, TMOD2, TPD52L2, TPGS2, TRIM23, TRIM46,
TTTY15, TTTY2, TUBAL3, TWNK, UBIAD1, UBR7, USP9Y, UTP25, VPS4B, WARS2, WDR4, WDR43, WDR73, WFS1, WNT8B, YIPF4, YY2, ZBBX, ZBTB7A, ZNF638, ZNF654, ZNF764, ZNF835, ZSCAN2, ZZEF1

Down-regulated or lower (300):
ZNF821, TSN, VPS8, PHKG1, NBR2, SP1, HGFAC, RPS10, KCNAB3, SS18L1, EHHADH, BEST2, DCLRE1B, FGF23, KIR3DX1, NUP88, WDR70, BRDT, FPGS, ILRUN, DNAJC13, ZP2, ZNF304, MPIG6B, RNF220,
INCENP, HARS1, LRRC19, IMPG2, TRAFD1, CCDC25, C8A, LUZP1, PICALM, CGGBP1, GNPDA1, TIMCC, DCTPP1, PRRG3, RAB23, WWC3, HMGCS1, CAMK2G, ATMIN, RAB1B, SPAG7, INSRR, LTB4R, PPIA, ALG12,
ZNF175, POLL, NEU3, GRM8, BTBD2, TAOK2, N4BP2L1, ALDOA, ZNF154, GPR35, RBPJL, CLCN5, SALL2, NHERF4, SLC12A4, SACM1L, PDE6G, XPO6, LOC400084, H3C6, TPSAB1, PIN1P1, G6PD, CLN3, KAT7,
AGBL5, TNIP1, HSD17B7, ESRRB, OPRM1, TREH, NMT1, GSPT1, STRN, PSD4, GABRR1, QTGAL, CNGB1, TGFBRAP1, PPP1R2, SEMA4F, SCN11A, FTL, RUNX3, TOX, SGSM2, TROAP, LMAN2L, KLHL1, SLC16A8,
PKD1, ZNF839, ZNF267, GRM1, DKFZP586I1420, ZNF79, ENTPD2, DCTN1, WASHC3, MICU2, MGAT5, MBOAT7, SYN2, GNAS, TMEM160, KLK15, LIMK2, RPL35A, HECTD4, MGA, AOC4P, EPN1, BSCL2, DIP2C, ADCYAP1R1,
CSRP1, COX11, CXCR5, BCL2, CASD1, CEP41, CYB561, SLC25A17, FAHD2A, ALMS1, LBR, NUP85, CDX4, HUNK, HIF1A, EEIG1, RPS29, GSN-AS1, GNMT, PSMB3, DCTN3, ZNF771, BIRC5, PPT2, MYH13,
CD44, FOLH1B, STAU2, P3H1, C1QL1, DDX25, ZMYM4, BRIP1, BMP4, SIRT7, NUP160, TOGARAM1, MAPK4, LOC100288594, KDM1A, ESR2, TKTL1, SAXO6, SOX12, SLC22A2, CEND1, RPP30, SLC24A1, ADAMTSL3, SH3GLB1,
SUPT20H, ARFIP2, MTNR1B, TNP1, PLXNA1, LOC100130331, PCBP3, NRIP1, RPL32, TAS2R14, SDK2, CBARP, CCT6B, CNTFR, BCL2L1, PHAF1, MAPK8, PDCD1LG2, BUB1, H2AC15, HMGXB4, FILIP1L, ROS1, IFNA6, PPIP5K1,
CCDC82, FSCN3, BTN2A3P, RFNG, SSH3, PCDHB3, ADAM11, ZNF518A, PCDHA5, ID2B, MORF4L1, HPR, CYP2U1, PTPRCAP, OVOL1, HLA-DRB4, NAT8B, CTSE, KLHDC10, RB1CC1, ADRB3, KLK13, PRUNE1, CDK13, NEUROG1,
ZFYVE9, SLC26A6, APBB3, SYN1, TRIM3, MATN3, ILK, RBM17, CCNB1, PSMA2, CHST5, TCL6, ABCB4, TP53AIP1, PDIA2, ZKSCAN8, SMARCE1, ITPKB, APPBP2, CYP2A7P1, FXR2, SHANK1, TNK2, GOT2, RNMT,
DNAJC4, ACTL7A, CLDN5, ADORA2B, KCNC4, SCYL3, EIF5, CLIC4, PFDN1, ACBD4, EXOC7, CPSF1, TPSB2, RPL9, SCCPDH, SPTBN2, TMEM212, SUMO4, GPR161, NPTN, GPI, CCDC86, GATA2, DSTYK, SMARCD1,
MNT, PPM1B, RAPGEFL1, GPR137, RPL30, DRICH1, STEAP3, SNAP91, TP63, ATXN7L1, CLCNKB, PAFAH1B1, LOC80054, HACD3, PCDHB8, CLPTM1, CAPN11, PRLH, ASXL1, FABP2, KATNIP, NMUR1, PLOD3, PC, POLR1B

Gene set: EPHA6 knockdown 96h HT29
